Organism: Homo sapiens
Source: Enrichr library LINCS L1000 Chem Pert
Set type: genes differentially expressed after treatment with a drug or compound
Resource: https://clue.io/

Up-regulated or higher (76):
STC2, GADD45B, DUSP22, CCNB1IP1, TSPAN7, RBP1, ME1, SERPINF1, ITGA4, RPS4Y1, IFI27, HERC5, DEFB1, HLA-DMA, CHI3L1, SYNGR3, CD3D, PRKCB, MYCN, EIF1AY, PSMB9, PRAME, NTS, CLU, GSTP1,
CTSB, PEG3, GSN, GHR, TPGS2, RNF130, PCOLCE2, STC1, WFDC2, SNHG32, BACE2, CFD, TUSC3, TIMP3, LYN, GUCY1B1, IGFBP3, SCD5, MSX1, FGFR3, APLP2, CTSL, IFI6, DDX3Y, TRH,
ASAH1, GATM, CFI, LAMP3, EPHX1, HLA-DQB1, CLDN10, CDKN1C, BEX3, ASMTL, KDM5D, FAM171A1, IFITM1, GPX3, ITM2A, G0S2, ADH1B, EGR1, NR4A1, TFPI, PROM1, ENPP2, GPNMB, SDC2, CCN1,
IER3

Down-regulated or lower (46):
MELK, SLC27A3, HSPA8, CCNB2, PDE4B, HOXA10, ATP1B1, NET1, WSB1, TIPARP, CXCL14, CDC20, TXLNA, PSMG1, PRKACB, HMGB2, KRT20, SULF1, SLC12A2, RAD21, ACSL3, NUSAP1, LTF, DDX3X, SCAND1,
TMEM97, H2AX, PLK1, SLC38A2, UBE2C, PPP3CA, PTPRE, ZDHHC6, INPP1, HOPX, PCMTD2, SPINK1, SLC16A3, XBP1, RIN2, XIST, G3BP2, PEG10, CTBP2, PCNA, LASP1

Set: LJP006 HT29 24H-AT-7519-10
